trichostatin A-7503
Homo sapiens, Harmonizome dataset CMAP Signatures of Differentially Expressed Genes for Small Molecules

Set type: small molecule perturbation
Association: gene-small molecule associations by differential expression of gene following small molecule perturbation
Measurement: gene expression by microarray

Increased expression (100):
- RGL1 (ral guanine nucleotide dissociation stimulator like 1)
- KIF5C (kinesin family member 5C)
- TNFSF9 (TNF superfamily member 9)
- CPA4 (carboxypeptidase A4)
- ARC (activity regulated cytoskeleton associated protein)
- CDK5R2 (cyclin dependent kinase 5 regulatory subunit 2)
- STOM (stomatin)
- NEAT1 (nuclear paraspeckle assembly transcript 1)
- RAD9A (RAD9 checkpoint clamp component A)
- TUBB2A (tubulin beta 2A class IIa)
- BAIAP2 (BAR/IMD domain containing adaptor protein 2)
- CSPP1 (centrosome and spindle pole associated protein 1)
- DDR1-DT (DDR1 divergent transcript)
- RMC1 (regulator of MON1-CCZ1)
- OASL (2'-5'-oligoadenylate synthetase like)
- BCL2L11 (BCL2 like 11)
- MMP15 (matrix metallopeptidase 15)
- LYPD3 (LY6/PLAUR domain containing 3)
- RAB31 (RAB31, member RAS oncogene family)
- CCN1 (cellular communication network factor 1)
- TUFT1 (tuftelin 1)
- DHRS2 (dehydrogenase/reductase 2)
- ALAD (aminolevulinate dehydratase)
- JARID2 (jumonji and AT-rich interaction domain containing 2)
- ANGPTL4 (angiopoietin like 4)
- ITPR2 (inositol 1,4,5-trisphosphate receptor type 2)
- DUSP1 (dual specificity phosphatase 1)
- MARK4 (microtubule affinity regulating kinase 4)
- SQLE (squalene epoxidase)
- ABCB9 (ATP binding cassette subfamily B member 9)
- NEDD4L (NEDD4 like E3 ubiquitin protein ligase)
- CCN2 (cellular communication network factor 2)
- GLCE (glucuronic acid epimerase)
- IRF6 (interferon regulatory factor 6)
- CLIC3 (CLIC family member 3)
- LMCD1 (LIM and cysteine rich domains 1)
- CRYBG2 (crystallin beta-gamma domain containing 2)
- NR4A1 (nuclear receptor subfamily 4 group A member 1)
- EPPK1 (epiplakin 1)
- PIM2 (Pim-2 proto-oncogene, serine/threonine kinase)
- MAPT (microtubule associated protein tau)
- BAIAP3 (BAI1 associated protein 3)
- ONECUT2 (one cut homeobox 2)
- CHCHD7 (coiled-coil-helix-coiled-coil-helix domain containing 7)
- MICA (MHC class I polypeptide-related sequence A)
- RNF24 (ring finger protein 24)
- TRAFD1 (TRAF-type zinc finger domain containing 1)
- SLC2A6 (solute carrier family 2 member 6)
- MMP1 (matrix metallopeptidase 1)
- ADRB2 (adrenoceptor beta 2)
- CRISPLD2 (cysteine rich secretory protein LCCL domain containing 2)
- ST3GAL5 (ST3 beta-galactoside alpha-2,3-sialyltransferase 5)
- IL11 (interleukin 11)
- FADS3 (fatty acid desaturase 3)
- ABCG1 (ATP binding cassette subfamily G member 1)
- RAB3A (RAB3A, member RAS oncogene family)
- TNFRSF10B (TNF receptor superfamily member 10b)
- CYP46A1 (cytochrome P450 family 46 subfamily A member 1)
- ELOVL4 (ELOVL fatty acid elongase 4)
- FABP4 (fatty acid binding protein 4)
- PCYT2 (phosphate cytidylyltransferase 2, ethanolamine)
- TAGLN3 (transgelin 3)
- GPRC5A (G protein-coupled receptor class C group 5 member A)
- EEIG1 (estrogen-induced osteoclastogenesis regulator 1)
- GFPT2 (glutamine--fructose-6-phosphate transaminase 2)
- STC1 (stanniocalcin 1)
- PHKG2 (phosphorylase kinase catalytic subunit gamma 2)
- LAMC2 (laminin subunit gamma 2)
- STAT1 (signal transducer and activator of transcription 1)
- KCTD17 (potassium channel tetramerization domain containing 17)
- COPE (coat protein complex I subunit epsilon)
- EPHB2 (EPH receptor B2)
- PCDH9 (protocadherin 9)
- DENND3 (DENN domain containing 3)
- CDKN1A (cyclin dependent kinase inhibitor 1A)
- PIK3CD (phosphatidylinositol-4,5-bisphosphate 3-kinase catalytic subunit delta)
- PDE4DIP (phosphodiesterase 4D interacting protein)
- CORO1A (coronin 1A)
- ZNF574 (zinc finger protein 574)
- ARG2 (arginase 2)
- MRTFA (myocardin related transcription factor A)
- AVPI1 (arginine vasopressin induced 1)
- AQP3 (aquaporin 3 (Gill blood group))
- RAB11FIP1 (RAB11 family interacting protein 1)
- SYT11 (synaptotagmin 11)
- EFNA3 (ephrin A3)
- TUBB2B (tubulin beta 2B class IIb)
- CPM (carboxypeptidase M)
- DPYSL4 (dihydropyrimidinase like 4)
- AKAP13 (A-kinase anchoring protein 13)
- SREBF1 (sterol regulatory element binding transcription factor 1)
- TJP3 (tight junction protein 3)
- DLX4 (distal-less homeobox 4)
- H1-10 (H1.10 linker histone)
- DDIT4 (DNA damage inducible transcript 4)
- LTB4R (leukotriene B4 receptor)
- INSIG1 (insulin induced gene 1)
- RPS6KA2 (ribosomal protein S6 kinase A2)
- UAP1L1 (UDP-N-acetylglucosamine pyrophosphorylase 1 like 1)
- ASMTL (acetylserotonin O-methyltransferase like)

Decreased expression (100):
GRPR, RAD51AP1, ZNF165, HMGB2, ADORA2B, NFE2L2, LIPT1, SREK1, DCTN4, XBP1, LMNB1, HMGB3, PPWD1, GPR87, KBTBD2, BAG2, YWHAH, NACC2, GBX2, SETD6, PCMTD2, SINHCAF, NAE1, PTPN9, ZC3H4,
SRSF4, LRIF1, YIPF5, PARP4, CUTC, DEPDC1, ZC3H7A, TMPO, FST, KCTD3, LIF, MPDU1, ZNF32, PBK, SLC2A10, QTRT2, KEAP1, E2F8, RIN2, ZNF532, SERPINH1, TNFRSF12A, TRIB3, VEGFC, NR1D2,
BCAR3, GIN1, DUSP4, POGK, NME6, RBM7, ADNP, ESRP1, SNX5, HAS2, PPRC1, APIP, HNRNPF, SRSF8, TMEM230, NCOA6, YAF2, OAS3, POLR3F, ISOC1, MSL2, MEPCE, GRAMD2B, INHBB, FZD8,
SMAGP, NAA16, PCNX4, CDC7, NRIP1, TRIM13, FOSL1, ARHGAP5, TAF5L, PLK1, HMGA2, CUL1, SLC35F2, TMEM168, ARMCX5, PSAT1, PEX2, GUCY1A1, ABITRAM, CTCF, SCAF8, PPP1R8, ERBIN, FZD6, FOXA1
